Gene set: CPD001 MCF7 24H-hemicholinium bromide-10.0
Species: Homo sapiens
Database: Enrichr library LINCS L1000 Chem Pert
Set type: genes differentially expressed after treatment with a drug or compound
Resource: https://clue.io/

Up-regulated or higher (41):
KNL1, EPB41L1, RAB5C, TJAP1, CDK1, ITIH3, KCNK15, CPD, ADA, TAF6, LILRB3, AK4, PTMA, ART3, CTBP2, ATP8B2, ADAM23, ITGB3, VIPAS39, CLN8, SIGLEC8, TAPBPL, ZNF365, EHBP1, FOXM1,
IMPG1, COL4A3, ABCA6, NPAS2, GAS2, YRDC, CEP76, SPICE1, ARHGEF7, IL16, SNHG20, ATXN2L, PRKG1, ARHGEF10, TOX, ANAPC5

Down-regulated or lower (105):
- ACACA (acetyl-CoA carboxylase alpha)
- ACAT2 (acetyl-CoA acetyltransferase 2)
- ACTG1 (actin gamma 1)
- ADAM5 (ADAM metallopeptidase domain 5 (pseudogene))
- ADCY2 (adenylate cyclase 2)
- ADCY9 (adenylate cyclase 9)
- ADGRB1 (adhesion G protein-coupled receptor B1)
- ADSL (adenylosuccinate lyase)
- ADSS2 (adenylosuccinate synthase 2)
- AHCYL2 (adenosylhomocysteinase like 2)
- AKAP7 (A-kinase anchoring protein 7)
- AKT2 (AKT serine/threonine kinase 2)
- ALDH3B1 (aldehyde dehydrogenase 3 family member B1)
- ALOX5AP (arachidonate 5-lipoxygenase activating protein)
- AMZ2 (archaelysin family metallopeptidase 2)
- APOE (apolipoprotein E)
- ARHGAP33 (Rho GTPase activating protein 33)
- ARHGAP35 (Rho GTPase activating protein 35)
- ASB8 (ankyrin repeat and SOCS box containing 8)
- ATF7IP (activating transcription factor 7 interacting protein)
- ATG9A (autophagy related 9A)
- ATP2A3 (ATPase sarcoplasmic/endoplasmic reticulum Ca2+ transporting 3)
- ATP2C1 (ATPase secretory pathway Ca2+ transporting 1)
- BACE2 (beta-secretase 2)
- BAHD1 (bromo adjacent homology domain containing 1)
- BCLAF1 (BCL2 associated transcription factor 1)
- BTK (Bruton tyrosine kinase)
- CACNB1 (calcium voltage-gated channel auxiliary subunit beta 1)
- CALCRL (calcitonin receptor like receptor)
- CAMK2A (calcium/calmodulin dependent protein kinase II alpha)
- CAPN10 (calpain 10)
- CASP5 (caspase 5)
- CCDC106 (coiled-coil domain containing 106)
- CCDC25 (coiled-coil domain containing 25)
- CCHCR1 (coiled-coil alpha-helical rod protein 1)
- CCL5 (C-C motif chemokine ligand 5)
- CDK16 (cyclin dependent kinase 16)
- CHD3 (chromodomain helicase DNA binding protein 3)
- CHD7 (chromodomain helicase DNA binding protein 7)
- CLCN7 (Cl-/H+ antiporter 7)
- CREBZF (CREB/ATF bZIP transcription factor)
- CROCC (ciliary rootlet coiled-coil, rootletin)
- CSGALNACT2 (chondroitin sulfate N-acetylgalactosaminyltransferase 2)
- CTNNA1 (catenin alpha 1)
- CXCR3 (C-X-C motif chemokine receptor 3)
- CXCR4 (C-X-C motif chemokine receptor 4)
- DDX19A (DEAD-box helicase 19A)
- DEPDC5 (DEP domain containing 5, GATOR1 subcomplex subunit)
- DHX32 (DEAH-box helicase 32 (putative))
- DLEC1 (DLEC1 cilia and flagella associated protein)
- DNAJC2 (DnaJ heat shock protein family (Hsp40) member C2)
- DNPH1 (2'-deoxynucleoside 5'-phosphate N-hydrolase 1)
- DPT (dermatopontin)
- DPY19L2P2 (DPY19L2 pseudogene 2)
- DRD1 (dopamine receptor D1)
- DSP (desmoplakin)
- EBF2 (EBF transcription factor 2)
- EBP (EBP cholestenol delta-isomerase)
- EDA2R (ectodysplasin A2 receptor)
- EHMT1 (euchromatic histone lysine methyltransferase 1)
- ELK1 (ETS transcription factor ELK1)
- ELK4 (ETS transcription factor ELK4)
- EMC9 (ER membrane protein complex subunit 9)
- EN1 (engrailed homeobox 1)
- ERAP1 (endoplasmic reticulum aminopeptidase 1)
- ESR1 (estrogen receptor 1)
- FFAR2 (free fatty acid receptor 2)
- FLT1 (fms related receptor tyrosine kinase 1)
- FNDC3A (fibronectin type III domain containing 3A)
- FRZB (frizzled related protein)
- FUBP1 (far upstream element binding protein 1)
- GH1 (growth hormone 1)
- GIPR (gastric inhibitory polypeptide receptor)
- GRN (granulin precursor)
- HADHB (hydroxyacyl-CoA dehydrogenase trifunctional multienzyme complex subunit beta)
- HCG4B (HLA complex group 4B)
- HFE (homeostatic iron regulator)
- HMBS (hydroxymethylbilane synthase)
- HMGCS1 (3-hydroxy-3-methylglutaryl-CoA synthase 1)
- HNRNPH2 (heterogeneous nuclear ribonucleoprotein H2)
- INPP1 (inositol polyphosphate-1-phosphatase)
- KHDC4 (KH domain containing 4, pre-mRNA splicing factor)
- KNOP1 (lysine rich nucleolar protein 1)
- LSR (lipolysis stimulated lipoprotein receptor)
- MICALL1 (MICAL like 1)
- MMP1 (matrix metallopeptidase 1)
- NALF2 (NALCN channel auxiliary factor 2)
- NUP93 (nucleoporin 93)
- OGDH (oxoglutarate dehydrogenase)
- PGAP4 (post-GPI attachment to proteins GalNAc transferase 4)
- PGRMC1 (progesterone receptor membrane component 1)
- PIN1 (peptidylprolyl cis/trans isomerase, NIMA-interacting 1)
- PLA2G4A (phospholipase A2 group IVA)
- PROM1 (prominin 1)
- PSME2 (proteasome activator subunit 2)
- PYGL (glycogen phosphorylase L)
- RAB4A (RAB4A, member RAS oncogene family)
- RALA (RAS like proto-oncogene A)
- RETREG2 (reticulophagy regulator family member 2)
- REX1BD (required for excision 1-B domain containing)
- RXYLT1 (ribitol xylosyltransferase 1)
- SGCB (sarcoglycan beta)
- TMEM97 (transmembrane protein 97)
- WIPF2 (WAS/WASL interacting protein family member 2)
- ZNF586 (zinc finger protein 586)
